LJP006 MDAMB231 3H-nintedanib-10
Homo sapiens, Enrichr library LINCS L1000 Chem Pert

Set type: genes differentially expressed after treatment with a drug or compound
Resource: https://clue.io/

Up-regulated or higher (18):
- BID (BH3 interacting domain death agonist)
- CXCL5 (C-X-C motif chemokine ligand 5)
- SQLE (squalene epoxidase)
- RDH11 (retinol dehydrogenase 11)
- COLEC12 (collectin subfamily member 12)
- PLCL1 (phospholipase C like 1 (inactive))
- DHCR24 (24-dehydrocholesterol reductase)
- HMGCS1 (3-hydroxy-3-methylglutaryl-CoA synthase 1)
- TUBA1A (tubulin alpha 1a)
- HLA-DQA1 (major histocompatibility complex, class II, DQ alpha 1)
- DHCR7 (7-dehydrocholesterol reductase)
- NLGN4X (neuroligin 4 X-linked)
- INSIG1 (insulin induced gene 1)
- VCAN (versican)
- DDIT4 (DNA damage inducible transcript 4)
- MUC16 (mucin 16, cell surface associated)
- LAMA3 (laminin subunit alpha 3)
- SLC7A11 (solute carrier family 7 member 11)

Down-regulated or lower (39):
- ADRB2 (adrenoceptor beta 2)
- AK4 (adenylate kinase 4)
- CCND1 (cyclin D1)
- CDC42 (cell division cycle 42)
- CITED2 (Cbp/p300 interacting transactivator with ED-rich tail 2)
- CRYAB (crystallin alpha B)
- CXCL10 (C-X-C motif chemokine ligand 10)
- CXCL14 (C-X-C motif chemokine ligand 14)
- DAB2 (DAB adaptor protein 2)
- EFNB2 (ephrin B2)
- F3 (coagulation factor III, tissue factor)
- FOLR1 (folate receptor alpha)
- FOSL1 (FOS like 1, AP-1 transcription factor subunit)
- GBP1 (guanylate binding protein 1)
- H2BC8 (H2B clustered histone 8)
- HES1 (hes family bHLH transcription factor 1)
- HILPDA (hypoxia inducible lipid droplet associated)
- IGFBP7 (insulin like growth factor binding protein 7)
- ITGA6 (integrin subunit alpha 6)
- JUN (Jun proto-oncogene, AP-1 transcription factor subunit)
- KANK1 (KN motif and ankyrin repeat domains 1)
- MAP7 (microtubule associated protein 7)
- MBP (myelin basic protein)
- MYC (MYC proto-oncogene, bHLH transcription factor)
- NRIP1 (nuclear receptor interacting protein 1)
- NRN1 (neuritin 1)
- PAN2 (poly(A) specific ribonuclease subunit PAN2)
- PLAC8 (placenta associated 8)
- PSMB8 (proteasome 20S subunit beta 8)
- PSMB9 (proteasome 20S subunit beta 9)
- RHOBTB3 (Rho related BTB domain containing 3)
- SERPINB2 (serpin family B member 2)
- SOX9 (SRY-box transcription factor 9)
- TENT5A (terminal nucleotidyltransferase 5A)
- TNS3 (tensin 3)
- UGCG (UDP-glucose ceramide glucosyltransferase)
- VAV3 (vav guanine nucleotide exchange factor 3)
- WSB2 (WD repeat and SOCS box containing 2)
- YWHAE (tyrosine 3-monooxygenase/tryptophan 5-monooxygenase activation protein epsilon)
